Gene set: LJP005 MDAMB231 24H-NVP-AUY922-10
Species: Homo sapiens
Database: Enrichr library LINCS L1000 Chem Pert
Set type: genes differentially expressed after treatment with a drug or compound
Resource: https://clue.io/

Up-regulated or higher (38):
SLC2A3, HSPD1, BEX4, STK26, DHCR24, ADA2, CCNG1, HMGCS1, TOB1, EZR, MAN2A1, LPIN1, WFS1, RETREG1, COCH, AUTS2, SPR, P4HA2, TSPAN13, KIF2C, ITM2C, COBL, FXR1, COLEC12, PRUNE2,
MAGED1, INSR, CTSH, HSPH1, HSPB8, KRT4, MSMO1, PCOLCE, OLFML3, SQLE, SC5D, ASS1, AQP1

Down-regulated or lower (34):
- LGALS1 (galectin 1)
- IER3 (immediate early response 3)
- SRSF7 (serine and arginine rich splicing factor 7)
- NRP1 (neuropilin 1)
- CXCL8 (C-X-C motif chemokine ligand 8)
- CENPU (centromere protein U)
- MCM3 (minichromosome maintenance complex component 3)
- CDC42 (cell division cycle 42)
- PLAU (plasminogen activator, urokinase)
- UPP1 (uridine phosphorylase 1)
- CALML5 (calmodulin like 5)
- CD58 (CD58 molecule)
- TPSAB1 (tryptase alpha/beta 1)
- SERPINE2 (serpin family E member 2)
- MCM7 (minichromosome maintenance complex component 7)
- AKAP12 (A-kinase anchoring protein 12)
- TPSB2 (tryptase beta 2)
- DUSP6 (dual specificity phosphatase 6)
- WSB2 (WD repeat and SOCS box containing 2)
- ADM (adrenomedullin)
- IFI16 (interferon gamma inducible protein 16)
- SERPINE1 (serpin family E member 1)
- NRIP1 (nuclear receptor interacting protein 1)
- CCND1 (cyclin D1)
- SRPX (sushi repeat containing protein X-linked)
- RRM2 (ribonucleotide reductase regulatory subunit M2)
- IFI27 (interferon alpha inducible protein 27)
- FOSL1 (FOS like 1, AP-1 transcription factor subunit)
- MTHFD1 (methylenetetrahydrofolate dehydrogenase, cyclohydrolase and formyltetrahydrofolate synthetase 1)
- EREG (epiregulin)
- TNFRSF12A (TNF receptor superfamily member 12A)
- LIF (LIF interleukin 6 family cytokine)
- CDK4 (cyclin dependent kinase 4)
- SLC16A3 (solute carrier family 16 member 3)
